Organism: Homo sapiens
Source: Enrichr library RummaGEO DrugPerturbations 2025
Set type: genes differentially expressed after treatment with a drug or compound
Resource: https://rummageo.com/

Down-regulated or lower (947):
A2M, ABCB6, ACAA2, ACADSB, ACE2, ACLY, ACO1, ACO2, ACTR10, AGA, AGR3, AHCY, AIFM1, AK1, AK2, AKAP5, AKR1A1, ALDH1A1, ALDH3A2, ALDH4A1, ALDH7A1, ALDOC, ALG13, ALG5, ALKBH2,
ANAPC11, ANAPC15, ANAPC5, ANKRD62, ANP32A, ANTXR1, ANXA1, ANXA13, ANXA3, ANXA4, ANXA6, ANXA7, AP1M2, AP3S2, APOBEC3B, APOBEC3C, APRT, ARL3, ARLN, ARPC5, ARRB1, ARV1, ASRGL1, ATP10A, ATP5F1A,
ATP5F1B, ATP5F1C, ATP5F1E, ATP5MC1, ATP5MC2, ATP5MC3, ATP5MF, ATP5MG, ATP5MJ, ATP5MK, ATP5PB, ATP5PD, ATP5PF, ATP5PO, ATP6V0E1, ATP6V1D, ATPAF1, ATRNL1, AURKAIP1, AXIN2, B4GALT4, BAG1, BANF1, BANK1, BCAP31,
BCCIP, BCO1, BDKRB2, BLVRB, BMP4, BNIP3L, BOLA3, BORCS7, BSG, BTN3A3, C11orf86, C11orf98, C12orf57, C1QTNF6, C1R, C1S, C4BPA, C5, CA12, CA2, CADM4, CALM3, CAMK1D, CAPNS1, CAPZB,
CASTOR2, CCDC167, CCDC68, CCL3L1, CCNB1, CCND3, CCT2, CCT4, CCT5, CCT7, CCT8, CD24, CD46, CD63, CDC26, CDC7, CDH17, CDK1, CDK5RAP3, CDKN3, CEACAM6, CEND1, CENPW, CETN2, CFAP36,
CFH, CHCHD1, CHCHD10, CHID1, CHMP2A, CIAO2A, CIAPIN1, CIB1, CINP, CKS1B, CLDN2, CLIC1, CLU, CNBP, CNDP2, CNIH1, CNIH4, CNRIP1, COA3, COA4, COA6, COG4, COL5A2, COPB2, COPS5,
COPS6, COPS8, COPS9, COPZ1, COQ5, COQ6, COQ9, CORO2A, COX11, COX14, COX17, COX4I1, COX6A1, COX6B1, COX6C, COX7A2L, COX7B, COX7C, COX8A, COXFA4, CP, CPLX2, CPNE1, CPVL, CREBL2,
CRYZ, CS, CSNK1A1L, CTSB, CUEDC2, CUTA, CXADR, CXXC1, CYB5B, CYB5R1, CYCS, CYP26B1, CYP4F11, CYP4F12, CYP51A1, DAB2, DAPK1, DARS2, DCAF11, DCDC2, DCTN2, DCTPP1, DDB1, DDOST, DDX1,
DDX23, DDX39A, DECR1, DEGS2, DEPDC7, DERL2, DGUOK, DHCR7, DHFR, DLAT, DLGAP5, DLST, DMAC1, DMAC2, DNAJC5, DNAJC8, DOK4, DPM1, DPP3, DTD2, DTYMK, DYNLL1, DYNLT2B, ECH1, ECHDC1,
ECHS1, ECI1, ECI2, EDEM2, EDF1, EDN1, EDN3, EEF1A1, EFHB, EGLN3, EHF, EIF2A, EIF2B1, EIF2B5, EIF2S2, EIF2S3, EIF3I, EIF3K, EIF4A1, EIF4G2, EIF5B, ELOB, EMC2, EMC4, ENSA,
ENTPD5, ENTPD6, ENY2, EPB41L4A, EPHX1, ERC2, ERH, ERP29, ERVK3-1, ETFA, ETFB, ETFDH, EXOSC2, EXOSC5, EXOSC9, FAM162A, FANCC, FANCD2, FANCG, FARSB, FAU, FBF1, FBLN1, FDFT1, FDPS,
FDXR, FECH, FGA, FGB, FGFR4, FGG, FGL1, FITM2, FKBP10, FKBP2, FKBP3, FLRT3, FLVCR1, FMNL1, FOSL2, FRMD4B, FTSJ3, FUNDC1, FUNDC2, FXYD2, FZR1, GABRA5, GALM, GANAB, GDA,
GGCX, GHITM, GLG1, GLOD4, GLRX, GLUL, GLYAT, GMDS, GMNN, GNB1, GOLM1, GOLT1A, GON7, GPN3, GPR37, GPRIN2, GPX2, GPX3, GRAMD1B, GRB14, GSTM4, GTF2H5, GTF3C6, GYS1, H2AZ1,
HADH, HADHB, HDAC6, HEATR5A, HEMK1, HEXIM1, HIGD2A, HIKESHI, HINT1, HLA-DMB, HLTF, HMGB3, HMGCL, HMGCLL1, HMGCR, HMGCS1, HMGN2, HMGN3, HMMR, HNRNPA2B1, HNRNPC, HNRNPK, HNRNPL, HOOK1, HOXB6,
HR, HSBP1, HSD17B10, HSD17B7, HSP90AB1, HSP90B1, HSPA2, HSPA9, HSPD1, HSPE1, HTATSF1, IDH1, IDH3A, IDH3B, IDI1, IFITM2, IFNAR1, IFT122, IFT25, IFT43, IGFBP3, IGSF10, IL18, IL33, ILF2,
IMMT, IMPDH2, INO80C, INSL4, INTS11, ITIH2, IVNS1ABP, KANK1, KCNJ16, KCNJ2, KCNJ5, KCNK5, KCNN4, KCTD3, KIAA0040, KIF12, KIF22, KRT72, KXD1, LACTB2, LAMTOR2, LAMTOR4, LAMTOR5, LANCL1, LARP7,
LARS2, LAS1L, LDHB, LDHD, LGALS1, LIMCH1, LLGL2, LLPH, LMAN2, LMAN2L, LMBR1, LMNB2, LMO4, LOC112694756, LRIG1, LRR1, LRRC8D, LSM3, LY6E, MAGI1, MAGOHB, MAL2, MALL, MALRD1, MAN1B1,
MANBAL, MANF, MAP4K2, MAP7, MARCOL, MATN3, MCAM, MDH1, MDH2, METAP2, MGAM, MGST3, MICOS10, MKKS, MLEC, MLF2, MMAB, MMP7, MMUT, MORC4, MPDU1, MPEG1, MPPE1, MRPL13, MRPL18,
MRPL24, MRPL33, MRPL37, MRPL39, MRPL41, MRPL42, MRPL51, MRPL53, MRPS10, MRPS11, MRPS15, MRPS21, MRPS23, MRPS25, MRPS27, MRPS35, MRPS5, MRPS7, MRPS9, MRRF, MSMO1, MTCH2, MTERF2, MTG1, MTMR11,
MTMR4, MTRES1, MTUS1, MTX2, MUC5B, MVD, MVK, MYL12A, MYL6, MYO18A, MYO1B, NAA38, NACA, NAP1L1, NARS1, NAT8, NCALD, NDRG2, NDUFA1, NDUFA10, NDUFA12, NDUFA13, NDUFA6, NDUFA8, NDUFA9,
NDUFAB1, NDUFB1, NDUFB2, NDUFB3, NDUFB4, NDUFB5, NDUFB6, NDUFB8, NDUFC1, NDUFC2, NDUFS1, NDUFS2, NDUFS5, NDUFS7, NDUFS8, NDUFV1, NEDD8, NEDD9, NEK2, NELFCD, NFIA, NGDN, NIPSNAP3A, NKAP, NME1,
NMUR2, NNMT, NNT, NOB1, NOLC1, NONO, NOP10, NOP16, NOP56, NPM1, NPNT, NRBP1, NRSN2, NRXN3, NTRK3, NUCB2, NUDT5, NUDT9, NUF2, NUP93, NUSAP1, OAS1, OAT, ODR4, OGDH,
OS9, OST4, PA2G4, PAICS, PALLD, PALMD, PAPSS2, PARK7, PARM1, PARP1, PARP2, PAX7, PBK, PCCB, PCNA, PCSK9, PDCL3, PDE10A, PDE3A, PDGFD, PDHA1, PDHB, PDHX, PDIA6, PDK4,
PDLIM2, PDSS1, PDZD11, PEBP1, PEG10, PEX2, PFDN1, PFDN5, PFDN6, PGK1, PGM1, PHB1, PHF19, PHGDH, PHKB, PIGF, PIGG, PIGL, PIGS, PIR, PITPNM1, PKDCC, PKP2, PLAAT3, PLCH1,
PLEKHG3, PLGRKT, PLOD2, PLS1, PLS3, PLXNA2, PLXNB1, PMPCA, PMVK, PNKD, PNPT1, POC1B-GALNT4, POF1B, POLD2, POLE2, POLR1B, POLR2C, POLR2G, POLR2L, POLR3F, POMP, PON3, POP5, PPARGC1A, PPIB,
PPIE, PPME1, PPP1R3C, PPP1R7, PPP2R1A, PRC1, PRCP, PRDX1, PRDX3, PRDX5, PRKAG1, PRKCSH, PRNP, PRPF31, PRPS1L1, PSENEN, PSMA3, PSMA4, PSMA5, PSMA7, PSMB1, PSMB3, PSMB5, PSMB6, PSMB7,
PSMC3, PSMC4, PSMC5, PSMC6, PSMD1, PSMD13, PSMD14, PSMD4, PSMD7, PSMD9, PSME1, PSME2, PSME3IP1, PTK2B, PTPRA, PTRH2, PTS, PTTG1, QARS1, RAB13, RAB15, RAB1B, RAB3D, RACGAP1, RAD51C,
RAN, RANGRF, RBBP7, RBIS, RBKS, RBM3, RBM7, RBM8A, RBX1, RDH11, RETSAT, REXO5, RFC5, RHOA, RHOV, RHPN2, RNF19A, RNF43, ROMO1, RPF1, RPL10A, RPL12, RPL15, RPL17-C18orf32, RPL22L1,
RPL26, RPL26L1, RPL3, RPL34, RPL35A, RPL36AL, RPL37A, RPL38, RPL41, RPL5, RPL6, RPL7A, RPLP0, RPN2, RPP25L, RPP40, RPS11, RPS13, RPS17, RPS20, RPS21, RPS23, RPS24, RPS25, RPS26,
RPS27A, RPS29, RPS3, RPS4X, RPS4Y1, RPS6, RPS7, RPS8, RPS9, RRM1, RSL24D1, RSPO3, RTCB, RTF2, RUVBL1, RUVBL2, RWDD2B, S100A10, S100A11, S100A13, S100A6, SAE1, SAR1B, SC5D, SCAMP3,
SCARA3, SCGB1D1, SCRN3, SDHA, SDHB, SDHD, SEC11A, SEC13, SEC14L3, SEC22B, SELENOF, SERBP1, SERPINB1, SETSIP, SF3B5, SFXN2, SFXN4, SFXN5, SGK1, SGPP2, SH3D19, SHCBP1, SHMT1, SHTN1, SIRAL1,
SIRT2, SKIC8, SLC12A2, SLC13A2, SLC18B1, SLC25A11, SLC25A4, SLC25A5, SLC27A2, SLC27A5, SLC2A3, SLC30A9, SLC39A10, SLC39A7, SLC40A1, SLC45A4, SLC51B, SLCO1B3, SLIRP, SLITRK6, SLPI, SMAD2, SMIM29, SMOX, SMU1,
SNAP25, SNCA, SNRNP200, SNRPA1, SNRPB2, SNRPD2, SNRPD3, SNRPE, SNRPF, SNRPG, SNTB1, SNW1, SNX1, SOAT1, SOAT2, SOD1, SPAG1, SPAG5, SPCS2, SPDEF, SPINK13, SPINK6, SRP14, SRPK3, SSB,
SSR2, SSRP1, STARD4, STAT3, STIP1, STMN1, STOM, STOML2, STRA6, STX8, SUCLG1, SUCLG2, SULF2, SULT1E1, SUOX, SUPT4H1, SUSD2, SVEP1, SYAP1, SYNPO, SYNPO2, SYT12, TAGLN2, TAX1BP1, TC2N,
TCIM, TCN1, TCTN3, TECR, TENT5A, TFF1, TFPI2, TFRC, TGM2, THAP3, THOC1, TIMM10, TIMM13, TIMM17A, TIMM21, TIMMDC1, TIMP1, TK1, TKFC, TKT, TLE6, TM4SF1, TM4SF20, TM4SF4, TMED2,
TMED9, TMEM141, TMEM14B, TMEM208, TMEM214, TMEM230, TMEM68, TMEM9, TMEM97, TMSB10, TMSB4X, TNFSF15, TNNT1, TOMM20, TOMM5, TOMM6, TOMM7, TP53RK, TPD52L1, TPI1, TPM4, TPMT, TPPP3, TRAP1, TRIM69,
TSLIG3A, TSPAN13, TSPAN4, TSPAN6, TTC1, TUBA1A, TUBA1B, TUBB, TUBB4B, TUBG1, TXN2, TXNDC17, UBB, UBE2L3, UBE2T, UBL4A, UBL5, UBXN4, UCHL5, UGP2, UPK3B, UQCR10, UQCR11, UQCRC1, UQCRC2,
UQCRH, UQCRQ, VAV3, VDAC2, VDAC3, VIPAS39, VPS29, VTN, WDR1, WDR41, WDR72, WDR83OS, WNT6, WWC1, XRCC4, XRCC5, XRCC6, YBX1, YIF1B, ZNF704, ZWILCH, ZWINT

Gene list: GSE168797 4 V 6 CANNABIDIOL HUMAN
Study: GSE168797
